Organism: Homo sapiens
Source: Harmonizome dataset CMAP Signatures of Differentially Expressed Genes for Small Molecules
Set type: small molecule perturbation
Association: gene-small molecule associations by differential expression of gene following small molecule perturbation
Measurement: gene expression by microarray

Increased expression (99):
CRY2, SERPINA5, NEB, SCARB1, GSTM4, NEK11, PHLDB1, COA1, CDK13, TRAPPC14, CRTC1, IFT122, CDC25A, KCNN4, GPRC5D, LDB1, MCC, NT5DC3, DMTN, CYP1A1, BAX, SCAF4, THAP9, USP27X, NF1,
ABCB9, HLA-G, CYP2J2, NCOR2, PCNX1, SHARPIN, PAPOLA, MBD1, CTDP1, MAGOH2P, FBXL15, FURIN, UTY, TGFB2, RNASEL, GPD2, CLIP4, UTP25, QKI, NRG1, FER, MGAT2, GNL3L, DTNA, LRP5L,
FGD1, ALPK1, ARHGEF11, RAD54L2, ZNF329, LMAN1, EML2, TRA2A, PPFIA3, MICAL1, ART1, RMND5A, ARHGEF4, DAPP1, CEP162, ATG4B, CTNNBIP1, TERT, SFTPB, APBA3, RPS28, CYP20A1, EXOC7, GUCY1B2, MSL3,
PEX5, ZNF224, PDP1, FZR1, PSG9, NPTX1, JMJD4, RBFOX1, HEG1, GYG2, SYMPK, GK3, GAS7, ACVR1B, CYP1B1, PIP5K1A, RGS10, CRYBG3, TEAD3, HOXA2, EPHB2, MYL5, RAB27B, RHOQ

Decreased expression (99):
- MRNIP (MRN complex interacting protein)
- NPY1R (neuropeptide Y receptor Y1)
- CA11 (carbonic anhydrase 11 (inactive))
- DZANK1 (double zinc ribbon and ankyrin repeat domains 1)
- SNHG3 (small nucleolar RNA host gene 3)
- ACVR2A (activin A receptor type 2A)
- RPH3AL (rabphilin 3A like (without C2 domains))
- SYNGR3 (synaptogyrin 3)
- METTL2B (methyltransferase 2B, tRNA N3-cytidine)
- NAGPA (N-acetylglucosamine-1-phosphodiester alpha-N-acetylglucosaminidase)
- ECSIT (ECSIT signaling integrator)
- RRAGB (Ras related GTP binding B)
- TLE5 (TLE family member 5, transcriptional modulator)
- PYCR3 (pyrroline-5-carboxylate reductase 3)
- DNAAF2 (dynein axonemal assembly factor 2)
- GAREM1 (GRB2 associated regulator of MAPK1 subtype 1)
- NCAM2 (neural cell adhesion molecule 2)
- BCL9 (BCL9 transcription coactivator)
- SLC47A1 (solute carrier family 47 member 1)
- STIMATE (STIM activating enhancer)
- TTLL1 (TTL family tubulin polyglutamylase complex subunit L1)
- SNX16 (sorting nexin 16)
- NRGN (neurogranin)
- SMAD7 (SMAD family member 7)
- ANKRD36 (ankyrin repeat domain 36)
- EHD3 (EH domain containing 3)
- ARMC6 (armadillo repeat containing 6)
- DGKD (diacylglycerol kinase delta)
- TMEM62 (transmembrane protein 62)
- DUSP8 (dual specificity phosphatase 8)
- MOSPD3 (motile sperm domain containing 3)
- DMXL1 (Dmx like 1)
- UAP1L1 (UDP-N-acetylglucosamine pyrophosphorylase 1 like 1)
- CTC1 (CST telomere replication complex component 1)
- SP140L (SP140 like nuclear body protein)
- ZNHIT2 (zinc finger HIT-type containing 2)
- ZNF365 (zinc finger protein 365)
- PERP (p53 apoptosis effector related to PMP22)
- KRT86 (keratin 86)
- DHRS11 (dehydrogenase/reductase 11)
- ABHD4 (abhydrolase domain containing 4, N-acyl phospholipase B)
- RPS6KA1 (ribosomal protein S6 kinase A1)
- ZNF574 (zinc finger protein 574)
- HMG20A (high mobility group 20A)
- SCMH1 (Scm polycomb group protein homolog 1)
- RFNG (RFNG O-fucosylpeptide 3-beta-N-acetylglucosaminyltransferase)
- MAP7D3 (MAP7 domain containing 3)
- GTF3C4 (general transcription factor IIIC subunit 4)
- ARRB1 (arrestin beta 1)
- F8 (coagulation factor VIII)
- WDR91 (WD repeat domain 91)
- PGGT1B (protein geranylgeranyltransferase type I subunit beta)
- NUBPL (NUBP iron-sulfur cluster assembly factor, mitochondrial)
- DGCR11 (DiGeorge syndrome critical region gene 11)
- BAP1 (BRCA1 associated deubiquitinase 1)
- DEPTOR (DEP domain containing MTOR interacting protein)
- BMERB1 (bMERB domain containing 1)
- ZNF510 (zinc finger protein 510)
- MBOAT2 (membrane bound glycerophospholipid O-acyltransferase 2)
- REPS2 (RALBP1 associated Eps domain containing 2)
- OSMR (oncostatin M receptor)
- C1orf115 (chromosome 1 open reading frame 115)
- GNAZ (G protein subunit alpha z)
- ZNF665 (zinc finger protein 665)
- SIDT1 (SID1 transmembrane family member 1)
- MDM4 (MDM4 regulator of p53)
- ARHGEF6 (Rac/Cdc42 guanine nucleotide exchange factor 6)
- PARD6A (par-6 family cell polarity regulator alpha)
- HS1BP3 (HCLS1 binding protein 3)
- MEX3C (mex-3 RNA binding family member C)
- UROS (uroporphyrinogen III synthase)
- ZNF324 (zinc finger protein 324)
- PLEKHB1 (pleckstrin homology domain containing B1)
- METTL8 (methyltransferase 8, tRNA N3-cytidine)
- MANSC1 (MANSC domain containing 1)
- NR2C2 (nuclear receptor subfamily 2 group C member 2)
- TUBA3C (tubulin alpha 3c)
- IRF2 (interferon regulatory factor 2)
- AKAP12 (A-kinase anchoring protein 12)
- NUDT6 (nudix hydrolase 6)
- ZKSCAN3 (zinc finger with KRAB and SCAN domains 3)
- SLC46A3 (solute carrier family 46 member 3)
- CASD1 (CAS1 domain sialic acid O acetyltransferase 1)
- ABLIM3 (actin binding LIM protein family member 3)
- ZNF432 (zinc finger protein 432)
- ZNF552 (zinc finger protein 552)
- EHHADH (enoyl-CoA hydratase and 3-hydroxyacyl CoA dehydrogenase)
- CLSPN (claspin)
- MTA2 (metastasis associated 1 family member 2)
- RWDD3 (RWD domain containing 3)
- KLC2 (kinesin light chain 2)
- MAP3K20 (mitogen-activated protein kinase kinase kinase 20)
- KCNF1 (potassium voltage-gated channel modifier subfamily F member 1)
- YBX2 (Y-box binding protein 2)
- ZNF778 (zinc finger protein 778)
- POMGNT1 (protein O-linked mannose N-acetylglucosaminyltransferase 1 (beta 1,2-))
- TMUB2 (transmembrane and ubiquitin like domain containing 2)
- CNPY3 (canopy FGF signaling regulator 3)
- ZNF623 (zinc finger protein 623)

Set: Y-27632-948
